# CPC010 VCAP 24H-BRD-K00541156-10.0

Organism: Homo sapiens
Source: Enrichr library LINCS L1000 Chem Pert
Set type: genes differentially expressed after treatment with a drug or compound
Resource: https://clue.io/

Up-regulated or higher (13):
ARID1A, B9D2, BBX, CELSR3, CIB2, COBLL1, FGA, H3C11, LSM14A, PROS1, TBC1D31, VGLL4, WDR26

Down-regulated or lower (27):
AKR1C3 ATN1 BAG3 BCKDHB CCDC144A FBXO9 GABPB1 GCLC H2BC8 IFT122 IL15 INVS KCNK5 L1CAM NEU2 NOX1 NPHS1 NR0B1 NR0B2 OGT OR7A5 PGGT1B SPIDR TBC1D9B XK
ZNF329 ZNF365
